Organism: Homo sapiens
Source: Enrichr library LINCS L1000 Chem Pert
Set type: genes differentially expressed after treatment with a drug or compound
Resource: https://clue.io/

Up-regulated or higher (17):
- ATP6V0E1 (ATPase H+ transporting V0 subunit e1)
- CDC14A (cell division cycle 14A)
- DKFZP434A062 (uncharacterized LOC26102)
- DNAJC6 (DnaJ heat shock protein family (Hsp40) member C6)
- ESR1 (estrogen receptor 1)
- GINS3 (GINS complex subunit 3)
- HDC (histidine decarboxylase)
- IDH3A (isocitrate dehydrogenase (NAD(+)) 3 catalytic subunit alpha)
- NPRL3 (NPR3 like, GATOR1 complex subunit)
- P2RY14 (purinergic receptor P2Y14)
- P2RY2 (purinergic receptor P2Y2)
- PTGDR (prostaglandin D2 receptor)
- RBCK1 (RANBP2-type and C3HC4-type zinc finger containing 1)
- TALDO1 (transaldolase 1)
- TANC2 (tetratricopeptide repeat, ankyrin repeat and coiled-coil containing 2)
- TBC1D1 (TBC1 domain family member 1)
- TNFRSF11B (TNF receptor superfamily member 11b)

Down-regulated or lower (8):
DHRS2 ATOX1 BHMT2 ABCF3 PLEKHH3 ACO2 KNOP1 DPY19L2P2

Gene list: CPC003 VCAP 6H-fluvoxamine maleate-10.0
